# Cortex RNA M1 Module (Turquoise) PMID26900923

Organism: Homo sapiens
Source: Enrichr library HDSigDB Human 2021
Set type: gene signatures collected for Huntington's disease research
Resource: https://www.hdinhd.org/

Genes (987):
HSPD1, STRAP, EIF1AX, HNMT, PSMA3, RPS15A, RPL15, RNF11, UGCG, COMMD6, KDM1A, EMC2, TMEM68, PRPS1, GPHN, HSF2, TMEM33, PAFAH1B1, NANOS1, SAR1A, CD200, PNPLA8, ZNF136, RAC1, DCPH1,
NUDT11, PSMA6, PDHA2, CRK, ATP6V1B2, COA5, DNAJA2, CUL2, ASNSD1, DPH3P1, SFR1, TMEM167B, RAB6D, EXOSC9, NARS1, ABCD3, PTCD3, RAP1A, MPV17L, CLDND1, ATP6AP2, RNF14, CNOT7, PCNA, PPP2CA,
ELP3, IER3IP1, RPP14, FAM185A, PAICS, NPTN, PPP1R14C, PTCD2, ARF4, ATP6V1D, PSMC2, OSBPL2, MACO1, RNF2, WBP4, ALG2, TMEM168, COMMD10, G3BP2, DDX5, DNM1L, CSTF3, CEPT1, RSL1D1, TMCO1,
MORF4L2, PSMB7, FBXO45, RNF168, CEP19, MLLT11, CDC50A, RTCB, TMEM87B, SLU7, CALM3, CCNG2, SH3BGRL, RRAGC, GPBP1, UBXN8, BBS4, PCNP, HDGFL3, SYN2, SEPTIN2, AP3S1, RSPO2, RNF103-CHMP3, ARL14EP,
ZRSR2, ERGIC2, DPH3, CHMP3, MRPL47, DRAM2, GMCL1, NUS1, ZNF277, KBTBD7, NKIRAS1, MRPL19, NOL8, ZNF706, M6PR, DCAF13, NIP7, RAMACL, RAB6C, GNAI1, THOC7, MMGT1, DCK, RABIF, HNRNPH2,
TRAPPC6B, GLRB, FAIM, VTA1, MZT1, RRAGB, PTGES3, DPM1, HIGD1A, PSMC6, CYRIB, CBX3, EXOC5, PSMC1, NONO, EPDR1, ORMDL1, SCAMP1, PPP2R3C, DENND6A, COPB1, PDCD10, SERBP1, NOL11, SNX10,
PDCL, BCAP29, ZNF22, ILF2, OGFRL1, ARCN1, PPP2R2A, ABI2, CCNH, CAP1, MAT2B, MTIF2, DDX1, CHAC2, SNX6, GABRA5, ATP1B1, HS3ST4, SLC33A1, CKMT1A, AKR1E2, HMOX2, UQCRC2, CADM1, TUSC3,
MCF2, FAM3C, SUB1, SNX25, HNRNPR, ANKMY2, RNF146, EEF1E1, TAF9B, RARS1, PSMD10, RPF2, ST13P4, SEH1L, GARS1, CUL3, ODR4, RTN4, UBLCP1, LONP2, UBQLN1, SYAP1, TDP2, NPM1, RBBP9,
ZRSR2P1, MFF, MTAP, LYRM4, ZDHHC13, GTF2B, UCHL5, MMD, PRKACA, JAZF1, MRPL35, KHDRBS1, ARL1, CCNC, SRSF1, LCMT1, CCDC32, IMMT, CSTF2T, TCEAL9, ST13P5, PFN2, ATXN7L3B, RAB6A, RAB8B,
HMGB1, FAM20B, MATR3, DPP10, HIKESHI, FAM133A, CACUL1, MAL2, CNIH1, ASNS, CGGBP1, GDI2, THAP12, MCTS1, YIPF5, ARL8B, TPGS2, RNF145, TMED10, ZC4H2, OXCT1, ZXDB, GLA, TMX4, SDHA,
CNBP, TBC1D15, PPP1CB, SPRYD7, SNCA, UBE2D1, LEPROTL1, ST8SIA3, NAP1L2, EAPP, FBXO3, UBL3, RHOT1, RNF227, PDCD4, NMNAT2, PLEKHB2, MGAT4C, TSN, HSP90AA1, FUCA2, MAPK8, STMN2, PDHA1, CHP1,
CMAS, DKC1, ARAF, CSNK2A3, EPHX4, RNF139, PAIP2, MARCHF5, DCUN1D1, RAP2C, RAD21, ARFIP1, GPM6A, DNAJB9, TRMT10C, PPP2R2D, RPP30, PKIA, ACBD5, CDK17, VPS35, NFIB, LYPD6B, RAB28, NSA2,
VPS54, MTPN, RAB3B, PRKAR1A, ACSL5, EXTL2, TRAPPC2, PURB, NRSN1, STRADB, NUDCD1, VXN, PPHLN1, CUL5, CCT8, DRG1, IREB2, GNB1, SUCLA2, COPS4, SENP2, CIBAR1, UMAD1, YWHAH, HGSNAT,
KBTBD4, BEND6, IMPACT, TMED7-TICAM2, FASTKD1, ELAVL1, TIPRL, KIF2A, API5, NBN, ZFP91, RAB39B, IFT81, TRAM1L1, SEC22B, NDUFAF1, YPEL5, PLS3, ACTR3B, ZNF354B, TRHR, YME1L1, RAB5A, DHX36, RGS7,
ARMC8, RNF34, EIF2S1, THUMPD3, CRYZL1, MRPL1, ARMCX3, GHITM, CCZ1B, MRPL3, SUMF1, PLPPR5, COPB2, VPS4B, YIPF4, FYTTD1, EIF3M, ST13, WDR37, TMX3, SUZ12, ARMCX1, SMC6, ASPH, IMPA1,
CDC123, DYNC2LI1, ANP32B, TMX1, TANK, HSP90AB1, TMEM128, PLAAT1, HDHD2, ATF2, VDAC2, NAA20, CFL2, UBE2D2, GMFB, STAM, RNF115, MAP2K4, RGS17, ACTR6, SERTM1, YWHAB, HNRNPC, PPID, ATP6V1E1,
TMEM135, WTAP, NDFIP1, LGI1, CLCN3, GPKOW, PPP2R5C, WDR12, AASDHPPT, ISCA1, HAT1, ELMOD2, BTBD1, ANKRD46, CCDC148, TXNDC9, PITPNA, GABRA3, MRPS14, ZC3H15, BMI1, TM9SF2, GABPB1, UBE2E1, KLHL9,
TCEAL1, KRAS, EXOC3, EIF1AY, TSLIG3B, ANP32A, TIGAR, CEP43, SERPINI1, PSMA1, MOB4, MEMO1, CCT6A, AMN1, CKMT1B, NAP1L3, HSP90AA4P, PTP4A2, ADAM10, STX12, ITFG1, U2SURP, TMEM60, PMPCB, CANX,
VMP1, C1GALT1C1, TMEM70, B4GALT6, EIF4A2, DCUN1D5, SPCS1, PNO1, PDHX, DDX52, GON7, ETF1, INSIG2, OPCML, MRPL45, MSL2, NXT2, UBE2NL, OSGIN2, PCP4, TXNL1, CCDC25, THUMPD1, SMIM10L1, DNAJA1,
CDC16, TMEM59, COPS3, EIF4G2, SMU1, OSTM1, UCHL3, TIMM17A, COMMD8, ANAPC4, CBFB, GRB2, KRR1, NUDT4, METAP2, SLC25A14, MRPS2, ABCE1, CERT1, ZXDA, RALA, TPD52, THEM4, PGRMC2, SSR3,
TFAM, IFT74, PAFAH1B2, IK, RAB21, SHOC2, LARP4, TTC27, DAZAP2, RAB10, SNRPD3, STARD3NL, TPP2, FBXO9, TIGD2, HPRT1, DR1, SLC9A6, GSR, TMEM50B, PPA1, ZFAND5, UBE2N, TSPYL1, RAB12,
TGOLN2, PPP2R2B, NORAD, EFNA5, VSTM2A, RFK, UBE2V2, SET, RAB27B, SOCS5, YAF2, TTC33, PSMD12, YWHAQ, UQCC1, NCALD, PSMA2, CALB1, SNX5, CISD2, DCTN4, DYNC1LI1, ZCCHC10, SEPTIN6, CEBPG,
BNIP3L, VSNL1, SPATS2L, TMEM183BP, SETSIP, PPIL4, SRP19, OTUD6B, VPS29, CNR1, RAD23B, CLNS1A, HNRNPK, RAB5B, UFM1, NAE1, PLAA, PPP4R3B, PCMTD2, NDRG3, NPEPPS, KCNIP4, CNRIP1, ADSS2, MCFD2,
VDAC1, SUCO, PGAM5, GOLT1B, PEX13, UBE2E3, HNRNPCL1, DNAJC7, ELOC, IDH3A, ELMOD1, DARS1, PRKAR2B, TWF1, NFYB, SREK1IP1, TMED7, MPPED2, CASD1, TCEA1, TMEM183A, ATG3, RAMAC, SYT11, UAP1,
NDFIP2, TUG1, CHMP2B, ACTR3, JKAMP, NAPG, RANBP6, CAB39, RTN1, SNRPD1, TBPL1, HSPA4, EMC7, ZNF333, VAMP4, LSM8, MTX2, SDC2, HIBADH, TM2D1, TASP1, UBE2Q2, MAPRE1, ANP32CP, UFSP2,
UBE2D3, ENPP5, IQCB1, DLD, CD164, SNX16, ARL6IP1, CHMP1B, SUMO1, PHYHIPL, WASF1, SVIP, CAMK2D, DNAJA3, SAR1B, TAX1BP1, TMEM230, CRBN, PA2G4, SEC23A, POMK, PGK1, RABGGTB, RFWD3, ARHGAP15,
UBE2W, SIAH1, VPS26A, FH, CALU, SERP1, VMA21, CIAO1, RBBP7, GDPD1, KCTD4, NDUFS4, USO1, NDUFS1, ATP6V1A, PTBP2, ANP32E, PAIP1, COPS5, AP3M1, GNPDA2, OLFM3, PSIP1, CRLS1, TOMM70,
MRPL21, QRICH1, HNRNPA3, C1D, ABRAXAS2, CSNK1G3, FBXW2, CAPZA2, PLRG1, SLC35E3, CALM2, SLC35A5, RTN3, UBE2K, GMCL2, NDUFAF7, SSBP2, TMEM65, ACTR10, TRNT1, SMS, RETREG1, TMEM248, LDB2, PTP4A1,
NKAIN2, RDH14, CHMP5, NDUFV2, VBP1, GCA, BNIP3, WAC, LIN7C, PCMT1, COMMD3-BMI1, GOLPH3L, STEEP1, KIFBP, BZW1, CDC42, SYNCRIP, IMMP1L, MSANTD3-TMEFF1, AIG1, OLA1, KPNA4, SPIN1, TLE4, RAP2B,
RALYL, TCP1, SACM1L, ATAD1, NT5C3A, KIF3A, RAB2A, TOP2B, MED21, SEPTIN7, SMIM30, VPS26B, SELENOK, KCNAB1, VPS45, UBA2, NAP1L1, SSB, PIP4P2, STRN3, LANCL1, SDCBP, RBM7, UGP2, MORF4L1,
B3GALNT1, RAN, RPE, VDAC3, UBR7, DCTN5, ATP6V1H, HERPUD2, BBIP1, GDAP1, RAB1A, PPP2CB, LYRM7, VAPA, SLC25A46, HSP90AB3P, CRIPT, IKZF5, CSDE1, GNG2, NXPH1, SNX2, GRSF1, SKP1, ABHD10,
DNAJC15, PRDX3, KLHL2, NAA15, UBE2G1, TAPT1, LMBR1, WDR75, SCCPDH, SLC35F1, RHEB, PPP3CB, GGCT, NAF1, PIGK, LRRC28, DMAC2L, NUDT10, TAF9, CAPRIN1, OTULINL, REEP5, CCDC126, CSNK2A1, HNRNPD,
ORC2, EIF3E, YWHAE, VCP, MINDY3, SPCS2, KHDRBS3, HDAC2, TSTD3P, TSPYL6, GPR85, TMEM35A, TMF1, ORC5, ARMC1, AZIN1, DENR, FEZ1, BLZF1, KLHDC2, NUCLEOLIN, DCAF6, OCIAD1, HNRNPCL4, USP33,
GSPT1, STAMBP, TCEAL8, GLOD4, CCDC47, ARL6IP5, FBXO11, SNW1, CUL1, FUNDC2, SYBU, NAA50, TM9SF3, RPEL1, QTMAN, BLMH, MDH1, SRP9, GNG10, TMEM263, IFT25, SDHAF3, CCZ1, PPM1B, PPP3R1,
ARL6, CCT2, RBX1, TSPAN13, LSM12, USP14, LARP7, CMPK1, FBXO25, STK39, RAB9A, SRI, MTERF3, RAB11A, TMX2, BRCC3, GYG1, SGPP1, PIP4K2A, FGFR1OP2, SLC30A9, MAK16, COPS2, SDHAF4, STX7,
PCNX4, TYW5, HSPA9, UBA3, USP1, DNER, ABI1, HNRNPU, ZIK1, RBBP4, HSD17B12, SEC62, RBM39, RUNDC3B, HCCS, KIFAP3, ABHD13, FUNDC1, ARRDC4, LYPLA1, CACYBP, FKBP3, DYNLT3, TMEM161B, WDR82,
GIN1, SLC71A2, KIAA1143, HMGB3, PPP4R2, SPCS3, EPC2, PHF6, RAB18, RSRC2, MRPL50, ARMCX2, FASTKD3, TMEM9B, NEMF, KLHL12, MTPAP, UBE2E2, VPS41, FAM133B, LRP11, NAA30, ACP1, NMD3, PDHB,
HNRNPCL2, NELL1, SCG2, ARF1, SRP72, TMEM126A, HNRNPAB, EID1, TMEFF1, MIGA1, ZNF770, FGF13, ZNF780A, NSG1, LRRC49, TTC19, SERINC1, NECAP1, ANP32D, VOPP1, BAG4, REEP1, NAMPT, HTATSF1, ACTR2,
HSPA14, SLC25A16, SCOC, ACYP2, NGLY1, TMEFF2, BTBD10, POLR3K, ZNF878, UBE2A, MRPS31, ELL2, CTNNB1, DSTN, ZNF354C, SAV1, RAB14, FGF12, ATP6V1C1, UPF3B, ACAT1, SRP54, KPNA3, PSMA4, UBE2J1,
EIF4E, TMED5, KARS1, POLR3F, NIFK, TSPAN6, FBXO22, ATXN10, SUCLG1, TEX30, PSMD14, UBL4A

Study: PMID:26900923
